Gene list: PRKAR2B
Species: Homo sapiens
Database: Harmonizome dataset LINCS L1000 CMAP CRISPR Knockout Consensus Signatures
Description: protein kinase, cAMP-dependent, regulatory, type II, beta. cAMP is a signaling molecule important for a variety of cellular functions. cAMP exerts its effects by activating the cAMP-dependent protein kinase, which transduces the signal through phosphorylation of different target proteins. The inactive kinase holoenzyme is a tetramer composed of two regulatory and two catalytic subunits. cAMP causes the dissociation of the inactive holoenzyme into a dimer of regulatory subunits bound to four cAMP and two free monomeric catalytic subunits. Four different regulatory subunits and three catalytic subunits have been identified in humans. The protein encoded by this gene is one of the regulatory subunits. This subunit can be phosphorylated by the activated catalytic subunit. This subunit has been shown to interact with and suppress the transcriptional activity of the cAMP responsive element binding protein 1 (CREB1) in activated T cells. Knockout studies in mice suggest that this subunit may play an important role in regulating energy balance and adiposity. The studies also suggest that this subunit may mediate the gene induction and cataleptic behavior induced by haloperidol. [provided by RefSeq, Jul 2008] (NCBI Entrez Gene Database, 5577)
Link: https://ncbi.nlm.nih.gov/gene/5577
Set type: gene perturbation
Association: gene-gene associations by differential expression of gene A following perturbation of gene B
Measurement: gene expression by L1000 assay

Increased expression (250):
CHI3L1 PODXL MGP RARRES1 CDC20 ITM2A SPARCL1 IFRD2 RGS4 POSTN PDGFRA FCGBP IGFBP5 DPYD PLPBP PTN ATP1A1 MREG ZW10 CLDN10 MSLN DLGAP5 TBC1D31 CFI ZNF185
GTPBP8 IKBKE C7 CCNA2 ACTA2 KCTD12 HMGB2 KIF15 DOK5 NUCKS1 COL6A3 LDB2 FBP1 BBOX1 GAS1 PTTG1 DCXR ANP32E CDKN2C NEBL EFNB2 SERPINB3 MYH10 MOXD1 DPEP1
CD320 PLPP3 TRIB2 IMPDH2 BPHL S100A7 POLE2 ID3 BGN FRZB ISOC1 PER2 MEF2C AK4 MAL HTRA1 DHRS3 TMT1A FLRT2 HOPX DHFR NRN1 IGFBP2 PEG3 ICMT
PEX2 MTHFD1 PTDSS1 RNASEH2A ESD CXCL12 BHLHE41 ASH2L MMP12 PKIA RPS4Y1 UBR7 PI3 SFRP1 ECI2 PCGF2 SUCLG2 LEFTY1 COL3A1 CENPF CD200 RAP2A TOMM20 FABP7 CEACAM5
ZNF106 RBMX PCYOX1 CA12 FMO2 LMO2 GSTA4 EPHB2 SIVA1 ASF1B SMC1A NCAPG2 PRKCA GMDS RAMP1 PITX1 BLTP2 HNRNPD ASRGL1 GIMAP6 TMEM14B TFDP1 BIRC5 SFRP4 CDCA3
BDKRB1 GTSE1 SPRY1 FBXO21 ABHD2 FOXM1 HMGCR C1orf54 MSMO1 ICAM2 NPHS2 FMO1 OLFML3 OLFM1 NEK2 SERPINB4 ADORA2B CRYL1 CEP55 NUSAP1 PSIP1 HADHA GIMAP5 KIFC1 SV2A
MXRA8 CLEC11A MIS18A TPX2 MUC5B THYN1 SLC25A6 CDH1 SERPINF1 TCEAL2 CCNI SERPINA1 EFEMP1 GIMAP4 HELLS C2CD5 DDX11 DSCC1 RCBTB2 MYBL2 MUC5AC DIRAS3 ALDH6A1 ZNF264 BAMBI
SDHD ADD3 ATP5MC1 RGS5 ELK3 MYH7B PRKDC TMEM38B ZC2HC1A SDC1 DNAJB6 SEPHS1 ALDH9A1 CRYBG1 ABCD3 TRIP13 CENPE HMMR IQGAP2 TEK MYH11 KLHL27 SLC4A4 LTBP2 TMEM168
CD3D OPHN1 PITX3 NELL1 PDE4B TDP1 HPF1 MPZL2 PLK1 H1-10 HMGA1 ENO2 ENOPH1 SIRT5 AURKA AEBP1 CD2 ZC3H13 LMNB1 EHBP1 GLUL AHCY LDLRAD4 GINS1 ALDH5A1
CAD PEPD NCAPD2 H2AZ2 COL2A1 TSPAN7 PITPNC1 CCNB1 LARS1 KIF11 MRPS27 TMC5 COX16 FAM162A EMP2 HAS2 MTUS1 GALNT10 SPA17 ACADM FBLN5 TECR HOXC6 CDCA8 PAMR1

Decreased expression (248):
RTN2, HSPB8, HSPA1A, ANXA3, KRT18, TUFT1, GRN, ISG15, CDKN1A, TENT5A, IFI27, COL4A5, QPCT, DNAJC12, ASNS, MAP7, SERPINB2, ACSL1, TRIB3, IFIT1, IFI6, NOTCH2NLA, MTCL1, MX1, NAMPT,
SCGB2A2, CITED2, SUPV3L1, MAP1LC3B, PIP, CXCL8, DUSP5, CPB1, SYT1, KRT23, AKR1C2, PERP, CLC, AZGP1, CCN3, ARG1, DHRS2, RHOB, FHL1, PILRB, IGF2BP3, PHACTR2, SNAP25, PRG2, MIR22HG,
CFD, STK26, H2BC12, DNAJC6, VGLL4, HSPA6, CEACAM8, AKR1C1, IFI44L, MYC, MS4A3, RIT1, PPP1R15A, CRYAB, CFB, RAB9A, TFPI2, DEFA4, DCLK1, FNDC3B, PMAIP1, SLC25A13, TGFBI, KCNK3, P4HA2,
ATF3, HHEX, PXDC1, ANKRD10, TYROBP, CUX1, CTSG, CPA3, SLC75A1, MPO, MICAL2, CLEC3B, HECA, AKR1C3, G0S2, AZU1, MAP4K4, NRBF2, S100A12, BEX3, ORM1, ALCAM, HMOX1, MGLL, NBPF10,
MNDA, LYST, MAGEA3, ELANE, MLLT11, GLRX, PROCR, STK10, STX4, PLEKHM1, GNG11, PDGFC, SPEN, S100P, ITGAM, TPSAB1, EIF5B, ALOX5, GAB2, GADD45A, TNFRSF21, DDIT3, TPD52L1, ARHGAP29, KCTD5,
RAB32, PLAGL1, DUSP2, IFIT3, PPBP, SPOCK1, JMJD1C, G6PD, EGR1, LITAF, PRAME, PCNA, TSPAN13, PLIN2, HTATIP2, INHBA, MBNL2, PARP8, GLA, EREG, EPB41L3, ABHD3, S100A11, ZNF394, PRTN3,
SLC30A1, IRF7, BUD31, RASA4, MCOLN1, ATP6V1E1, FIS1, TTC39A, SEC62, ZSWIM8, DKK1, TXNRD1, STK17A, CHGB, FOSL2, TXNDC9, GALNT14, MMP2, MMP8, DDX21, FKBP4, TIPARP, HBP1, CXCL5, OGT,
ATP6V1G1, RAP1GAP2, PON3, GPNMB, NEU1, PCSK6, PLK2, FADS3, PLA2G4A, CTSL, PIEZO2, EHD1, SIK1, BID, TJP2, TBC1D9, WIPI1, BASP1, ATP8B4, SCGB1D2, IFRD1, HSPB1, CDIPT, FAM110B, TNFRSF10B,
SSX1, DYNLT1, CDA, AKR1B1, FSTL3, MT1X, ME1, VAMP8, CA2, OFD1, OGA, RRAGC, CLDN1, KLF9, MCM2, PRSS23, RABEP2, PIGG, GOLGA8A, RTL8C, RAB38, TMEM127, RUBCN, TRIO, CSTA,
RNASE1, CPD, PON2, BTG1, TARP, RIPK2, MXRA7, UTP3, KRT19, PDE4DIP, IDI1, IKZF1, CXCL1, SETX, CST7, RNASE3, FCGR3B, GBA1LP, PLXNB2, IL6, DRAP1, ZZEF1, JMJD6
